Young 60 Days Post-Influenza GSE159066 1
Mus musculus, Enrichr library RNAseq Automatic GEO Signatures Mouse

Study: GSE159066
Set type: genes differentially expressed between conditions of a GEO RNA-seq study

Up-regulated or higher (250):
Hap1, Tlr12, Crtam, Bhlhe41, Trac, Niban3, Vars1, Plek, Haghl, Tmem191, Thy1, Spata13, Lpcat4, Exoc3l2, Adap1, Cacna1i, Pstpip1, Nkg7, Nxpe3, Hlf, Cyrib, Ubash3b, Stard5, H2-Q7, Wfdc17,
Tedc1, Zfp773, Alox12e, H2-T10, Coro1a, Abhd8, Ctsw, Lipc, Dbp, Trex1, Gm7582, Zbtb32, Xlr4a, Pou6f1, Socs1, Rab37, Shisa2, Arhgdib, Krt222, Naip5, Ntrk2, Mcm6, AC133103.1, Thap3, Ncapd2,
Ccl20, Septin1, Cd180, Cxcr5, Tifa, Cadm3, Gm18342, Clec12a, Pkp3, Gm15433, Ctss, Il12rb1, Pced1b, Sp140l2, Slc14a1, Cidea, Adora2a, Fermt3, Pira13, Cd3e, Hcls1, Dok1, Laptm5, Ms4a7, Dnase2a,
Aif1, Speer4c1, Hexb, Msln, Crlf2, Cd48, Pld4, Akp3, Zap70, Cdca7l, Tspyl3, Cd3g, Gdf3, Tap2, Sp100, Bcl11b, Trgc1, H2-T23, Wnt4, Sncg, Dcaf15, Cd177, Tmem229b, Gpsm3, RP24-152F23.1,
Ly6i, Sh3bp1, Psmb9, Ccl5, Hpse, Trem2, Scart1, Ubd, Amdhd2, Ifi27l2a, Bbox1, Wdr95, Gm7361, Mmp12, Tcstv5a, Igtp, Mical1, I830077J02Rik, H2-M3, AC168977.2, Tgtp2, Tmem86a, Ikzf1, Phf11b, Cx3cr1,
Trgc2, Alppl2, Rpl36a-ps2, Ighv1-5, Rgs5, Rac2, Smpdl3b, Lck, H2-Q6, Gm21149, Gm2619, Mast3, Lst1, Apol9b, Gatm, Lat, Tcam1, Trbc1, AC132444.1, Serpina1b, Ofd1, Zfp268, Themis2, Gm2666, Slc26a10,
Arrb2, Cirbp, Slc28a2, Serpinb1a, AC125149.3, H2-K1, Tap1, H2-Q4, Cd8a, S100a4, Rinl, Tox, Htatip2, Pdcd1lg2, Acsbg1, Gm10108, Cybb, Smim24, Psmb8, Cyp4f18, Trgv2, Fcrl5, Tg, Cotl1, AC168977.1,
Sdhaf1, Arnt2, Akr1c13, Fbxo32, Elf4, Apol9a, Blk, Cdkn2a, Ly86, Acp5, C1qc, Spn, Gmip, Lcp2, Tk2, Stat1, Def6, Iffo1, Podnl1, Cxcl13, Rps7-ps3, H2-M10.1, Slamf9, Irf7, Gpnmb,
Insl6, Anxa2r1, H2-T22, Plac8, Csprs, Rasgrp1, Pycard, Arhgap9, Unc5cl, Fcer1g, Trbc2, C4b, Lbh, Dkkl1, Tapbp, Tlr7, Hcst, Spib, Il10ra, Coq8a, Cd96, AF067061, Btnl5-ps, Ccl8, Ms4a1,
Slc6a20a, Ptprcap, Gmnn, H2-Q5, Il5ra, Wnt10a, Cd2, Mgst2, Vav1, Zbp1, Ogfr, Ttll2, Lcp1, Sp110-ps1, Msrb1, Btnl6, Sp110, Gm7609, C1qa, Pik3cd, Serpini1, Rgs3, Hmga1, Ntng2, Gm6741

Down-regulated or lower (249):
1810010H24Rik, 4930486L24Rik, Grp, 9330159F19Rik, AA986860, Abi3bp, Ackr3, Acta2, Actg2, Acvr2a, Adamts2, Adamts1, Adamts9, Adk, Aff4, Ahcyl2, Ahsa2, Angptl4, Ank3, Aplnr, Areg, Arhgap5, Arhgef38, Arrdc3, Bex4,
Btaf1, C1qtnf3, Cacybp, Cald1, Camsap2, Ccdc117, Ccn2, Cd207, Cd209a, Cebpd, Cgnl1, Chka, Chordc1, Clec3b, Clock, Cnn1, Cntfr, Col12a1, Col28a1, Col3a1, Col4a1, Col5a1, Col5a2, Col5a3, Col6a3,
Cpm, Crem, Crispld2, Ctla2b, Ctps1, Cxcl15, Dll1, Dnaja1, Dnajb1, Dnajb4, Dock4, Dock7, Dusp1, Dzip3, Ecm2, Eeig2, Egfem1, Eln, Emp1, Entpd1, Epha2, Epha7, Errfi1, Fam124b, Farp1,
Fbn1, Fermt2, Fkbp4, Fndc3b, Fosb, Foxk2, Fstl1, Galnt15, Gem, Gfpt2, Gja1, Gm10600, Gm13301, Gm13302, Gm15459, Gm5859, Gm9938, Gpam, Grk5, Hc, Hecw2, Heyl, Hsp90aa1, Hsp90ab1, Hspa1a,
Hspa1b, Hspa4l, Hspa8, Hspb1, Hspd1, Hsph1, Ide, Igfbp3, Igkv3-12, Igsf3, Il1r1, Ints6, Irs1, Irx1, Itga6, Itga9, Itm2a, Jade3, Kcne2, Kcnf1, Kcnj15, Kcnj2, Kcnk1, Kdelr3, Kit,
Klrb1b, Krt8, Krtap17-1, Lama2, Lama4, Lamb1, Lamc1, Lamp3, Lepr, Lgi3, Lipg, Lmcd1, Loxl1, Loxl2, Lrrc8a, Lrrk2, Luzp1, Lyve1, Maff, Mat2a, Mbd1, Medag, Hgf, Mfap5, Mgl2,
Mims1, Mmp3, Myo5b, Naalad2, Ndn, Nectin1, Npr3, Nr4a3, Olfm2, P4ha1, Palld, Pamr1, Pank3, Pcdhga10, Pdgfra, Pdia5, Pdzd2, Peg3, Phlda1, Phldb2, Piga, Pip5k1b, Pkn2, Plac9, Plekha8,
Ccn3, Plxna2, Rbp7, Postn, Ppfibp1, Ppic, Prelp, Pkd2, Prpf4b, Ptgs2, Pvr, Pwwp3b, Qser1, Rab27b, Rai14, Rapgef5, Rasgef1b, Rasl11a, Rasl11b, Rerg, Rgcc, Rhoj, Rock2, Rps6ka3, Sele,
Serpinh1, Sgcg, Sgms1, Sh3d19, Slc10a6, Slc12a2, Slc38a2, Slc39a10, Smoc2, Spon2, Spred1, Srpx2, St13, Stip1, Stx19, Tagln, Tbc1d8b, Tcim, Tex15, Thbs1, Thbs3, Thsd4, Tmem252, Tmem33, Tmem45a,
Tmsb15b2, Tmtc3, Tnc, Tnfrsf12a, Tnxb, Trarg1, Trib2, Tsc22d3, Tspan11, Tspan5, Tubb6, Txlng, Unc13b, Usp31, Usp54, Vcan, Yae1d1, Yes1, Zbed6, Zdhhc3, Zfp366, Zfp568, Zfr, Zmym1
